Organism: Homo sapiens
Source: Harmonizome dataset CMAP Signatures of Differentially Expressed Genes for Small Molecules
Set type: small molecule perturbation
Association: gene-small molecule associations by differential expression of gene following small molecule perturbation
Measurement: gene expression by microarray

Increased expression (97):
- SAMHD1 (SAM and HD domain containing deoxynucleoside triphosphate triphosphohydrolase 1)
- WTAP (WT1 associated protein)
- INSIG1 (insulin induced gene 1)
- CTC1 (CST telomere replication complex component 1)
- POMT2 (protein O-mannosyltransferase 2)
- GNAQ (G protein subunit alpha q)
- CAPRIN1 (cell cycle associated protein 1)
- EXOC7 (exocyst complex component 7)
- PODXL (podocalyxin like)
- ADISSP (adipose secreted signaling protein)
- SOX4 (SRY-box transcription factor 4)
- ANGEL1 (angel homolog 1)
- RPL3 (ribosomal protein L3)
- CHST3 (carbohydrate sulfotransferase 3)
- WSCD1 (WSC domain sialate O sulfotransferase 1)
- GPC1 (glypican 1)
- RPS28 (ribosomal protein S28)
- PLXNB2 (plexin B2)
- TDRKH (tudor and KH domain containing)
- ZNF142 (zinc finger protein 142)
- CDH2 (cadherin 2)
- KPNA4 (karyopherin subunit alpha 4)
- LIMCH1 (LIM and calponin homology domains 1)
- PTPN11 (protein tyrosine phosphatase non-receptor type 11)
- IGF2BP2 (insulin like growth factor 2 mRNA binding protein 2)
- PTGDS (prostaglandin D2 synthase)
- DLK2 (delta like non-canonical Notch ligand 2)
- RPS6KA4 (ribosomal protein S6 kinase A4)
- RAB23 (RAB23, member RAS oncogene family)
- KRIT1 (KRIT1 ankyrin repeat containing)
- SLC35E3 (solute carrier family 35 member E3)
- UNKL (unk like zinc finger)
- ARHGEF10 (Rho guanine nucleotide exchange factor 10)
- TARBP1 (tRNA guanosine 2 -O-methyltransferase TARBP1)
- CACNB3 (calcium voltage-gated channel auxiliary subunit beta 3)
- PLPPR2 (phospholipid phosphatase related 2)
- NFATC2IP (nuclear factor of activated T cells 2 interacting protein)
- GAD1 (glutamate decarboxylase 1)
- TFPI (tissue factor pathway inhibitor)
- FAM3A (FAM3 metabolism regulating signaling molecule A)
- CTSG (cathepsin G)
- KRT6B (keratin 6B)
- WHR1 (winged helix repair factor 1)
- DHTKD1 (dehydrogenase E1 and transketolase domain containing 1)
- RANBP3 (RAN binding protein 3)
- CEP63 (centrosomal protein 63)
- FLOT1 (flotillin 1)
- RBM47 (RNA binding motif protein 47)
- ABCF2 (ATP binding cassette subfamily F member 2)
- TSC22D1 (TSC22 domain family member 1)
- YWHAQ (tyrosine 3-monooxygenase/tryptophan 5-monooxygenase activation protein theta)
- CDCA8 (cell division cycle associated 8)
- SLC31A1 (solute carrier family 31 member 1)
- ENDOG (endonuclease G)
- CSNK1G2 (casein kinase 1 gamma 2)
- PDGFA (platelet derived growth factor subunit A)
- MAGED2 (MAGE family member D2)
- TAF12 (TATA-box binding protein associated factor 12)
- MACROH2A2 (macroH2A.2 histone)
- PTBP1 (polypyrimidine tract binding protein 1)
- SERBP1 (SERPINE1 mRNA binding protein 1)
- BUB3 (BUB3 mitotic checkpoint protein)
- ATP6V1A (ATPase H+ transporting V1 subunit A)
- MED1 (mediator complex subunit 1)
- HHEX (hematopoietically expressed homeobox)
- GDPD5 (glycerophosphodiester phosphodiesterase domain containing 5)
- HMOX1 (heme oxygenase 1)
- TGFBRAP1 (transforming growth factor beta receptor associated protein 1)
- PLEKHO2 (pleckstrin homology domain containing O2)
- MAOA (monoamine oxidase A)
- NPTXR (neuronal pentraxin receptor)
- PACSIN2 (protein kinase C and casein kinase substrate in neurons 2)
- UBXN6 (UBX domain protein 6)
- RRP1B (ribosomal RNA processing 1B)
- GPR161 (G protein-coupled receptor 161)
- MICALL1 (MICAL like 1)
- ZNF337 (zinc finger protein 337)
- WASHC3 (WASH complex subunit 3)
- TMBIM1 (transmembrane BAX inhibitor motif containing 1)
- SLC39A7 (solute carrier family 39 member 7)
- FBXO31 (F-box protein 31)
- PSMD11 (proteasome 26S subunit, non-ATPase 11)
- GLG1 (golgi glycoprotein 1)
- TMEM97 (transmembrane protein 97)
- SURF2 (surfeit 2)
- TCEA2 (transcription elongation factor A2)
- HSPG2 (heparan sulfate proteoglycan 2)
- C1orf115 (chromosome 1 open reading frame 115)
- APLP1 (amyloid beta precursor like protein 1)
- FNBP1 (formin binding protein 1)
- PLCG1 (phospholipase C gamma 1)
- FPGS (folylpolyglutamate synthase)
- JAG1 (jagged canonical Notch ligand 1)
- ARHGEF11 (Rho guanine nucleotide exchange factor 11)
- ZKSCAN3 (zinc finger with KRAB and SCAN domains 3)
- ALDH3B1 (aldehyde dehydrogenase 3 family member B1)
- FBXL2 (F-box and leucine rich repeat protein 2)

Decreased expression (100):
- CNR2 (cannabinoid receptor 2)
- TEFM (transcription elongation factor, mitochondrial)
- NMNAT2 (nicotinamide nucleotide adenylyltransferase 2)
- ITPKC (inositol-trisphosphate 3-kinase C)
- FUBP3 (far upstream element binding protein 3)
- ATP8B1 (ATPase phospholipid transporting 8B1)
- MT1HL1 (metallothionein 1H like 1)
- CLDN14 (claudin 14)
- PKD2 (polycystin 2, transient receptor potential cation channel)
- TERF2 (telomeric repeat binding factor 2)
- YARS2 (tyrosyl-tRNA synthetase 2)
- IRF1 (interferon regulatory factor 1)
- TGS1 (trimethylguanosine synthase 1)
- FCHO1 (FCH and mu domain containing endocytic adaptor 1)
- RAMP1 (receptor activity modifying protein 1)
- BTNL3 (butyrophilin like 3)
- DNAJC3 (DnaJ heat shock protein family (Hsp40) member C3)
- KLC2 (kinesin light chain 2)
- SELP (selectin P)
- PALS2 (protein associated with LIN7 2, MAGUK p55 family member)
- FAM222B (family with sequence similarity 222 member B)
- APOBEC3B (apolipoprotein B mRNA editing enzyme catalytic subunit 3B)
- PRSS23 (serine protease 23)
- GSTM1 (glutathione S-transferase mu 1)
- CDC73 (cell division cycle 73)
- CLPX (caseinolytic mitochondrial matrix peptidase chaperone subunit X)
- DRD5 (dopamine receptor D5)
- SLC50A1 (solute carrier family 50 member 1)
- SERPINH1 (serpin family H member 1)
- USP6 (ubiquitin specific peptidase 6)
- CRCP (CGRP receptor component)
- NAA50 (N-alpha-acetyltransferase 50, NatE catalytic subunit)
- TRPM2 (transient receptor potential cation channel subfamily M member 2)
- KIF13B (kinesin family member 13B)
- FAM50B (family with sequence similarity 50 member B)
- KIAA0894
- RBBP5 (RB binding protein 5, histone lysine methyltransferase complex subunit)
- CASZ1 (castor zinc finger 1)
- EMD (emerin)
- HSD17B11 (hydroxysteroid 17-beta dehydrogenase 11)
- NT5E (5'-nucleotidase ecto)
- MOXD1 (monooxygenase DBH like 1)
- POTEKP (POTE ankyrin domain family member K, pseudogene)
- KIF18A (kinesin family member 18A)
- CFAP74 (cilia and flagella associated protein 74)
- SLC38A6 (solute carrier family 38 member 6)
- PPP2R1A (protein phosphatase 2 scaffold subunit Aalpha)
- MRGBP (MRG domain binding protein)
- PCF11 (PCF11 cleavage and polyadenylation factor subunit)
- TMEM267 (transmembrane protein 267)
- DNAJC12 (DnaJ heat shock protein family (Hsp40) member C12)
- GPATCH2 (G-patch domain containing 2)
- CTPS1 (CTP synthase 1)
- EEF1AKMT3 (EEF1A lysine methyltransferase 3)
- DOCK1 (dedicator of cytokinesis 1)
- KIFC1 (kinesin family member C1)
- PAK1IP1 (PAK1 interacting protein 1)
- MINDY3 (MINDY lysine 48 deubiquitinase 3)
- SLC43A1 (solute carrier family 43 member 1)
- TERF2IP (TERF2 interacting protein)
- ST3GAL1 (ST3 beta-galactoside alpha-2,3-sialyltransferase 1)
- CMAS (cytidine monophosphate N-acetylneuraminic acid synthetase)
- GRM6 (glutamate metabotropic receptor 6)
- RAB36 (RAB36, member RAS oncogene family)
- CYB5R4 (cytochrome b5 reductase 4)
- MNX1 (motor neuron and pancreas homeobox 1)
- ACAP2 (ArfGAP with coiled-coil, ankyrin repeat and PH domains 2)
- POR (cytochrome p450 oxidoreductase)
- ZNF580 (zinc finger protein 580)
- MYNN (myoneurin)
- HAS2 (hyaluronan synthase 2)
- BNC2 (basonuclin zinc finger protein 2)
- GPRC5D (G protein-coupled receptor class C group 5 member D)
- ABLIM3 (actin binding LIM protein family member 3)
- ZNF32 (zinc finger protein 32)
- SLC29A3 (solute carrier family 29 member 3)
- IL13RA2 (interleukin 13 receptor subunit alpha 2)
- GSDMD (gasdermin D)
- ECI1 (enoyl-CoA delta isomerase 1)
- FZD4 (frizzled class receptor 4)
- PAK3 (p21 (RAC1) activated kinase 3)
- MX1 (MX dynamin like GTPase 1)
- FBXO46 (F-box protein 46)
- USP8 (ubiquitin specific peptidase 8)
- CEP72 (centrosomal protein 72)
- ECHDC2 (enoyl-CoA hydratase domain containing 2)
- FANCC (FA complementation group C)
- GPX2 (glutathione peroxidase 2)
- ZNF552 (zinc finger protein 552)
- MAGT1 (magnesium transporter 1)
- MPP3 (MAGUK p55 scaffold protein 3)
- UBE2NL (ubiquitin conjugating enzyme E2 N like (gene/pseudogene))
- ZNF358 (zinc finger protein 358)
- QTRT2 (queuine tRNA-ribosyltransferase accessory subunit 2)
- STAU2 (staufen double-stranded RNA binding protein 2)
- KCTD3 (potassium channel tetramerization domain containing 3)
- ERCC5 (ERCC excision repair 5, endonuclease)
- KRT6A (keratin 6A)
- TSLIG2 (tRNA splicing ligase complex subunit 2)
- CCND3 (cyclin D3)

Gene list: oleandomycin-1935
